# Rat liver 4 months vs 12 months GSE11097 aging:192

Organism: Rattus norvegicus
Source: Enrichr library Aging Perturbations from GEO
Set type: genes differentially expressed between older and younger samples
Resource: http://www.ncbi.nlm.nih.gov/geo/

Up-regulated or higher (321):
Tpm2, Gtf2a2, Atp6v0c, Rps20, Rps15, Serpina3n, Rps25, Klf9, Slc16a7, Pdia4, Psmb9, Hes6, Skp1, Rpl36a, Mia3, Rpl37, Rpl27a, Cxcl12, Obp3, Fn1, Esd, Nr1i3, Ebp, Oaf, Sv2b,
Sc5d, Sqstm1, C2, Krt18, Apcs, Ybx1, Spcs1, Hmgn1, Dusp1, Thrsp, Rps9, Ndufa6, Rpl4, LOC683399, Serpina1, Hacl1, Mif, Hba-a3, Uba52, Ndufs5, Rpl18a, Rpl22, Myl6, Rps24, Ccnd1,
Rpl12, Mfsd2a, Tmem176b, C4a, Ugp2, mt-Co2, Egr1, Itm2b, Dcn, Hsd17b6, LOC100360491, Errfi1, Comt, Csnk2b, Tuba1c, Cox6b1, Nampt, Serpina11, Atp5mf, Gc, Mup4l1, Ifi27, Pemt, Ndufa1, Washc3,
LOC366772, Calm2, Flna, Rpl29, Alcam, Cdh17, Rps10, Rpp21, Hmgcr, Cebpb, Fgg, Rpl18, C3, Gamt, Actg2, Acly, Rps17, Rps12, Gas2, Cyp8b1, Ambp, Rpl19, Fdps, Psma2, Palld,
Nr0b2, Igfbp7, Sult2a6, Apoa4, Serpina3l, Insig1, Rpl28, Btg1, Myh11, P4hb, Aldob, Slc27a5, mt-Co1, Klf15, Spp2, Eef1b2, Id2, Klkb1, Tm7sf2, Serp1, Cdk2ap2, mt-Nd2, Fgb, Abhd2, Rps15a,
Rpl23a, Ak2, Tsc22d1, Nop10, Rbp1, Tmem258, Atf4, Xiap, Foxa2, Klf10, Calm1, Ndufa11, Cyp51, Alas1, Ssr4, Hgfac, Tob1, Urah, Etfa, C9, Morf4l2, Rpl15, Rpl34, Fads1, Actb,
Sec61b, Rps7, Fga, Rbbp4, Stra6l, Ugt2b34, Adh1c, Psma7, Psmb8, Saa4, Hspa8, Xdh, Myl9, Psme2, Msmo1, C1s, Rps26, Igg-2a, Sar1b, Rps11, Ldha, Pdia5, Herpud1, Krt8, Psma6,
Rpl5, Rpl17, Hp, C4bpa, Rpl36al1, Ppp1r3b, Itih4, Apoc4, Hpx, Nherf1, Hsd11b1, Rpl32, Rtp4, Hsd17b2, LOC257642, LOC100362049, Lurap1l, Nsdhl, Tmem176a, Rpl38, Agtr1a, Cfhr2l1, Cald1, C8a, LOC100365899,
Id1, Sult1e1, Mgp, Id3, Zfp354a, Paics, Vamp7, Cox7c, Dnase2b, Spcs2, Jund, Efna1, Pdhb, Cfi, Kdelr2, Cox7b, Adh4, Selenok, Tmsb4x, Psmb1, Rps19, Ifitm3, Txn1, Hamp, Serpina7,
Naca, Adh5, Manf, Rpl41, Alb, Rarres2, Tmem97, Srrm2, Kng2, Hmgcs1, Mgat4b, Gucd1, Psmb2, Aldh3a2, SPINK3, Spink1, H3f3b, Serpina10, Cp, Sdc2, Eci3, Psme1, Baat, Mid1ip1, Resp18, Cyp2a1,
Sh3bgrl, Cidea, Mt2, Dbi, Serping1, Elob, Psmc2, Pik3c3, Rpl10a, Rnase4, Hbbl1, Rtp3, Dnajc3, Nipsnap3b, Rpl30, mt-Nd1, Idi1, Mgst3, Eprs1, Crip2, Orm1, Fgl1, Rpn1, Ostc, Dusp6,
Pgpep1, Pzp2, Arf1, Lbp, LOC686380, Sec61g, Dnajc19, Rpl13a, Eef2, Psmb6, Slc2a2, Irf2bp2, Tsku, Cyp2c6, Ppia, RGD1564318, Fabp1, Pls3, Acsm1, Tf, Gnpnat1, Fads2, Rpl35, Ccl9, Aqp9,
Arf4, Sh3bp5, Chdh, Arpc3, Bhlhe40, Uqcrq, Btf3, Lcat, C5, Cetn2, Pygl, Cfhr1, Cyp2e1, Yipf5, C4bpb, Sap18, Sult1a1, Atp5mc2, Asgr1, Pcsk9

Down-regulated or lower (279):
Actc1, Nnmt, Inmt, Gsn, HBA1, Canx, Acsl4, Ttn, Ahsg, Gnmt, Angptl3, Slc25a3, Acadsb, Eno3, Slc38a4, Cth, Cd81, Bhmt, Prodh1, Dcaf11, Acy1, Cyp27a1, Cat, Pah, Qdpr,
Sln, Abcb11, Nxpe4, Uqcrfs1, Ctsl, Cyp2b2, Pgam1, Cyp4a1, Retsat, Hibadh, Cyp7a1, Idh2, Ivd, Apmap, Tmbim6, Arg1, Slc25a4, Acox2, Cyp2a2, Pgrmc1, Fmo1, LOC100361467, Glul, Cd164, Apobec2,
Ubc, Suox, Cd63, Coxfa4, Tmt1a, Mims2, Mustn1, Hsd3b5, Bhmt2, Mgst1, Depp1, Sez6, Apoa1, Plin2, Gsta5, Itih2, Cdo1, Mbl2, Stac3, Pigr, Gjb1, Hprt1, Kynu, Slc27a2, Ndufs6,
Wsb1, Oat, Echdc3, Ahcy, Retreg1, Fh, Atp5f1b, Tdo2, Apob, Cyp2c7, Xbp1, Tcp11l2, Gstm2, Fhl1, Kpna2, Ywhae, Tmem140, Angptl4, Slc22a1, Ehhadh, Rps2-ps42, Tfrc, Dsp, Pfkm, Acsl1,
Hspb6, Gcdh, Prdx4, Hspb1, Acaa1b, Suclg2, Cps1, Hgd, Cyp17a1, Map2k3, Eif4ebp3, Tpi1, Ang, Cryab, Adk, Dhtkd1, Sqor, Kmt2d, Cox4i1, Insig2, Edem1, Myl3, Amy1, Ces1c, Cyp2c23,
Rps3, Cyp3a2, Gstp3, Cyp4a3, Hsd17b10, Cyp2d1, Krt4, LOC100363987, Fmo3, LOC100912446, Col3a1, Asl, Ppif, Mt4, LOC100365106, Sephs2, Fam120a, Azgp1, Chchd2, Adtrp, Mapk14, Glud1, Aldoa, Crp, Clpx,
Ass1, Tnni1, Lipc, Tnnc2, Itih1, Onecut1, Tpt1, Rup2, Abhd14b, Pck1, Afm, Dcxr, Cyp2c11, Cers2, Atp6v0e1, Agmat, Cyp2c22, Pxdc1, Rdh16, Aco2, Osgin1, Gstm1, Cyp2d3, Cyp3a23-3a1, Pfkfb1,
Pnrc1, Gpt, Cbs, Thumpd1, Ciapin1, Atp2a1, Crot, Rpl7a, Akr1d1, Aldh1l1, Dhrs7, Got1, Cox6c, Adss1, Cisd1, Serpina4, Amy2a3, Acot12, Prdx5, Tnni2, Cpt1a, Hopx, Amacr, Ftl1, Gstm7,
Ada, Mat1a, H19, Mpc1, Ctsh, Pros1, Cyp4f1, Fth1, Rup2l1, Atp5f1c, Mtch2, Sat1, Gpt2, Atp5pb, Aldh7a1, Cpt2, Eef1a1l2, Sds, Serpina3c, Rbp4, Slpi, Acadm, Cyp3a18, Cyp3a9, Ddx5,
Gstk1, Ppcs, Hpd, Srsf5, Phyh, Atp1a2, Gabarapl1, Scp2, Atp1b1, Serpinc1, Zfp36l1, G6pc1, Tpm1, Hsd17b11, Ftcd, Hal, mt-Nd3, Fdx1, Ndrg2, Fabp5, Ethe1, Rarres1, Igfbp1, Vapa, Casq1,
Dbt, Hspd1, Ppp1r3c, Fbxo3, Myl1, Acox1, Cyp2b3, Rida, LOC100912727, Nr1h4, S1pr1, Tat, A1I3, Ghitm, Calml5, Echs1, Acta1, Bcap31, Myoz1, LOC680367, Ttpa, Slc25a15, Aass, Hao2, Slc25a22,
Ugt1a7c, Gls2, Cyp2c13, Rcan1

Study: GSE11097
